Gene list: CPC020 A375 6H-BRD-K72732164-10.0
Species: Homo sapiens
Database: Enrichr library LINCS L1000 Chem Pert
Set type: genes differentially expressed after treatment with a drug or compound
Resource: https://clue.io/

Up-regulated or higher (27):
ADRA1A, GGA2, NR4A3, ZRSR2, ZC3H7B, ITGA5, LPCAT4, ATP6V0E1, RBMS1, BMP3, NOS2, CTSL, ASB4, IL16, APOA1, NRF1, ASAP2, API5, B9D2, TANC2, DECR2, RPAIN, EYA2, ITGB5, PCNA,
TBC1D1, DGCR6L

Down-regulated or lower (11):
ADM AMZ2 AP3S2 ARHGAP25 ASMT BLNK BLOC1S1 DDR1 EHMT1 GATA3 PPP2R5D
